MAPK8IP3
Homo sapiens, CM4AI KOLF21J CRISPRi Gene Perturbation Atlas, Harmonizome

Up-regulated genes (214):
ABCA9, ABCB1, ABRA, ACE2, ACOT4, ALDOB, ALG10B, ANXA9, ARL6IP1, ARSA, ASIC4, ATP6V1B1, AZGP1, BAAT, BBX, BSDC1, BTG3, C19orf67, C1QL3, C6orf118, CABP7, CACNG2, CALHM2, CBX8, CCL17,
CDH10, CEACAM21, CFI, CH25H, CKM, CLEC6A, CNR1, COL16A1, COL17A1, COX7A1, CPN2, CSRNP1, CSTL1, CTAGE6, CTR9, CTXND1, CXCR5, CYP2C19, DCTN1, DDX43, DES, DHRS9, DQX1, DUSP12, DUSP2,
DUSP8, EDNRA, EFCAB12, EOMES, ERFL, ERVW-1, ETNPPL, FADS1, FAM149B1, FAM194C, FANCG, FETUB, FGF16, FMO2, FNDC7, FSD2, FYB2, GABRB2, GAL3ST2, GARIN1A, GBX1, GCNT3, GHRH, GJD4, GLA,
GLRA3, GNB1, GPR21, GPR4, GREP1, GRK7, GRM1, GUCY1A1, H3-7, HK3, HSF2, HSH2D, IBSP, IDUA, IER2, IGIP, IL5, INSL6, ISM2, ITGA11, ITPRID1, KCNA6, KCTD4, KIF12, KL,
KLK6, KNCN, LAMP5, LAPTM5, LGR6, LMOD3, LOC124903233, LPCAT1, LRG1, LRRC27, LRRC71, LTB, LYVE1, MAPK8IP2, MARF1, MCIDAS, MINDY4B, MLIP, MMP10, MRO, MRPL37, MS4A13, MS4A14, MUSK, NAP1L5,
NCMAP, NID2, NLRP12, NOTCH2NLB, NPAP1, NPEPPS, NPIPB7, NWD1, NXNL1, OOSP3, OPCML, OPRM1, OR2L3, OR52N2, OR56A1, PCDH12, PCDHA7, PCDHB12, PCDHGA4, PDLIM7, PGM5, PI16, PIK3R1, PLAAT4, PLIN3,
PNPLA5, POU4F3, PPP1R12A, PROC, PRR29, PTGDR, PTH1R, PTPRQ, RAB44, RHCE, RLN3, RNASE7, RNF207, RPS6KA1, RTL9, SCNN1B, SEMA4C, SERPINE3, SHISA3, SIAH1, SIM2, SLA2, SLC1A2, SLC22A9, SLC23A3,
SMIM17, SMIM8, SOX30, SPAG8, SPMIP8, SPNS2, SPON2, SSTR5, STKLD1, SYTL3, TBC1D30, TBX4, THSD1, TM4SF5, TMEM161A, TMEM176B, TMEM190, TMEM238L, TMPRSS3, TMPRSS6, TNFRSF13B, TPPP, TRIM54, TSNAXIP1, TWIST1,
UBQLNL, UNC93B1, VMO1, VSIR, WDR26, WFDC13, WFDC2, WNT7B, WTIP, ZC3H3, ZEB1, ZFAND5, ZNF287, ZNF575
